Gene set: CPC014 ASC 24H-BRD-A52193669-10.0
Species: Homo sapiens
Database: Enrichr library LINCS L1000 Chem Pert
Set type: genes differentially expressed after treatment with a drug or compound
Resource: https://clue.io/

Up-regulated or higher (199):
SLC27A3, CCHCR1, HIGD1B, CARMIL1, CETN1, CACNA1D, LEF1, SRC, CBX3, RPA1, NPY, PLXDC1, PODNL1, HUNK, HNRNPH2, ALDOB, BFSP2, SQLE, ACTG1, RNASEH2A, RREB1, POLR3F, HNRNPAB, SMC1A, STUM,
SLC38A7, UBTD1, CTRB2, RPL18, C1QB, DNAJA3, TAF7L, CIAO3, FERMT2, PLP1, RFX1, FZD9, GLO1, ADIPOR1, MEIS3P1, NCR3, ASRGL1, CCND1, ARHGAP35, DTNA, PLSCR2, RGS5, ACSBG1, EN1, ARHGEF6,
EDA2R, HPRT1, C5, CDH15, GRIK1, PTK2B, CXCL11, DNAI2, CDC16, GYG2, SPINK2, CYP3A43, AKAP8L, IQGAP1, IMPG1, KLHL21, AZGP1P1, ATP5F1D, HNF4G, BCL7C, NPEPL1, CLEC16A, POP5, IGFBP1, NR4A2,
NOSIP, SOX11, EPOR, GAPDH, PLCB3, ATP2B2, COL11A2, CREG1, SLC29A1, ASIC2, ALDH18A1, SIKE1, ARL6IP1, EML3, PTPRC, UTP14A, NREP, SERPINB13, AQP1, BAP1, RETREG2, OR7C1, ELAC2, AURKA, NQO2,
AKAP9, ADCK2, PSIP1, DDX60, REEP4, PPIB, LAMA1, NABP2, SLC38A6, DICER1, ADAM11, SSTR3, PXDC1, DVL1, EGFL6, WSB2, E2F2, ANKRD36BP2, SLC30A10, PODXL, SLC22A1, GUCY1A2, PLSCR4, CYLD, ZNF586,
HSPH1, CTBP1, ARFRP1, SOD2, SRPK3, CCL25, PPP1R14B, FBXO9, MELK, PKLR, REEP5, CRKL, LILRB3, ARPP19, CENPC, LPAR2, CDH3, HERC6, HSP90B1, SERPINB3, KXD1, PLXNB1, WNT7A, ATP2C1, MFNG,
APEH, CAPN11, C1QA, B3GALNT1, FNBP1, UBQLN2, VWA7, MTMR7, ATG9A, CHMP6, TIMP2, ERBB3, PLS3, WASHC3, RFC2, LAMB4, RHOV, MT1G, AP2S1, HAVCR1, ENTREP3, CD44, MPIG6B, AP3S2, NUSAP1,
AKR1B1, DERA, NTRK2, GALNS, CA12, CXCL10, RIMS2, SPPL2B, SLC3A2, COL1A1, A4GALT, BSPRY, CREB3L1, KIF5C, PRX, MAP2K2, ISOC1, NBR1, PLXNA1, CHRM3, IGHM, RFPL2, PHGDH, BEX4

Down-regulated or lower (108):
PSTPIP1 CCL18 JAK2 USP14 EPM2A CHAD ASAP3 ZNF83 AKR1C1 WSB1 ELAVL4 VENTXP1 ZNF821 COL19A1 INF2 EFNA4 DDX27 AURKA BAHCC1 C2orf68 ALOX5AP ASCL1 BCL6 ASCC3 PTMA
WIPI1 BTF3 TEP1 KDSR MFSD1 KBTBD11 EPRS1 EYA2 KLHL22 C14orf93 IQGAP2 ATN1 CR2 GATA2 SGF29 ZWINT ZSWIM1 LOC100287387 HDC CEP97 DCK ALB FAM90A1 CTAG2 ANK1
OR10J1 B4GALT7 API5 ZXDB CD1B ING1 GABPA IL6ST ALDH4A1 ICAM3 FZD1 BFAR ATP6V0C GJB5 IQGAP1 ATP6V0E1 ADRB3 ACVR1 KAZALD1 ZSCAN5A APBB2 CDKN1C BAZ2A APC2 GLCE
JADE2 TCF21 BBIP1 CDH2 GHR APOBEC3A CDC5L ADGRB3 NRF1 FOXG1 HMBS APRT DTX2 BHLHE40 PLSCR1 ATXN2 ADH5 NRIP1 ATP9A ZXDC DUSP4 APOOL ELK1 ABCE1 AP2B1
ZWILCH BMP3 BBS10 B4GALT1 LCN2 CARD10 DUSP3 CPNE6
